Gene list: 6hr doxorubicin
Species: Rattus norvegicus
Database: Enrichr library TG GATES 2020
Set type: genes differentially expressed in rat or human cells and tissues after a compound
Resource: https://toxico.nibiohn.go.jp/english/

Genes (511):
Btbd10, Ttbk2, Mettl15, LOC102554026, Fcnb, Frat2, Tbc1d9, Cped1, Tcf7l1, Rsad2, Tma16, Top2a, Cenpm, Mybl1, Nusap1, Ube2h, C13h1orf21, Ikbip, Sulf2, Nr1d2, Rab40b, Sult2a2, Myo7a, Vipr1, Cdk14,
Farp1, Mrpl52, Tjp3, Zscan26, S100a8, Cd209f, Ppp1r3d, Cdkn1c, Tcf21, Clec14a, C1ql1, Ccnb1, Nrg1, Slc5a6, Afg2a, Eng, Pycard, Slc45a3, Aen, Nampt, Cd83, Prc1, Sfxn5, Cacnb2, Thrb,
Tppp, Arhgef19, Pcsk9, Meis2, Xiap, Ablim3, Rhpn2, Clec4a1, Mdm2, Trim35, Khdrbs3, Ptprm, Zfp267, Vxn, Sirt5, BCL2A1A, Appl1, Foxh1, Kitlg, Slc9a9, Inhba, Phlda3, Zfp395, Mybl2, Gfap,
Dcn, Jade1, Ppara, Wipf1, Spc25, Islr, C1h11orf24, Lpl, Rem2, Lmnb1, Lrrn3, Cxcl1, Hyal2, Sema4g, Plxnd1, Junb, LOC100912167, Eola1, Dpysl2, Igf2bp3, Cygb, Tubb2a, Tmem47, Slc13a4, Zfp467,
Map2k6, Pde6d, Ephb6, Cdc42ep3, Sesn2, Ccnb2, GM4961, Slc46a3, Map3k20, Cpt1a, Ank3, Pln, Pip5k1c, Hsf2, Lrat, Baiap2l1, Ramp2, Nrp1, Klf6, Slc25a29, Gjd3, Inpp1, Frmd8, Chn2, Tmem204,
Hpgd, Ncapd2, Thbd, Id4, Exoc3l2, Casp3, Ppcs, Ppp1r2, Slc44a1, Il6r, Srxn1, Slc35a5, LOC100909928, Gpr68, Sox4, Marcks, Eeig2, Tom1l2, Asap2, Pth1r, Hacl1, Tsr1, Cnrip1, Smtn, Cxcl10,
Gulp1, Mettl14, Nolc1, Rab13, Tent2, Selenow, Fzd4, Fhit, Cep85, Rsbn1, Ndufaf4, Arhgap24, Stard13, Kdr, Letm1, Chchd7, Il7r, Fabp3, Aurkb, Cpt2, Cyp1b1, Pycr3, Galc, Synpo, Cyth3,
St6galnac4, Cep170, Slc5a3, Rbm43, Smad6, Srsf4, Ccna2, Zfp324, Mcm10, LOC102548988, Hip1, Cwf19l2, Epha2, Tmem86a, Fam43a, Ncoa5, Nt5e, Lhx2, Zbtb8a, Smpdl3b, Spring1, Eva1b, Ddias, Ect2, Avpr1a,
Patz1, Micall2, Prnp, Trip11, Fabp7, Gucy1a1, Ccng2, Ankrd10, Peli2, Knstrn, Rgs2, Mid1ip1, Rasl10a, C2h4orf46, Zfyve21, Azin2, Nrcam, Aurka, Tek, Cgref1, Robo2, Jam3, Dmpk, Ccl4, Inhbe,
Cobl, Mad1l1, Prkcz, Ttpal, Cav2, C1qtnf2, Rgs16, Itgb3bp, Csf1, Sfmbt2, Gbp2, Isg15, Dus1l, Kmt2a, Anapc2, Tp53i11, Usp12, Usp2, Cebpd, LOC290071, Ehbp1, Acer2, Gprc5c, Ing1, LOC102550606,
Klc4, Tyms, Prps2, Inhbb, Cidec, Sclt1, Clk1, Als2cl, F2r, Nhej1, Rwdd3, Pde2a, Maf1, Kif23, Lama5, Atp6v1d, Cd200r1, Prr12, Pak1ip1, Tnfrsf21, Edc3, Meox2, Btg3, Nudt5, Shcbp1,
Kif11, Agpat5, Bub1, Lyst, Fam13a, Ube2c, Stau2, Zfp688, Arhgap6, Cdc20, Racgap1, Stx2, Ankrd13d, Ankrd33b, Polr1e, Eif1a, Ppp1r36, Lin7c, Cdca3, Mapre3, Asb13, Il1r1, Emcn, H2AW, Myo18a,
Herpud1, Ier5, Mecom, Prkra, Lpin1, Rnf213, Irx1, Tada1, Klf15, Slc25a48, Cyyr1, Shisa3, Zfp385a, Rasgrp2, Btg2, Negr1, Mki67, Gimap5, Sema6a, Cdca2, Vegfb, Lepr, Tp53inp1, Ccng1, Cgn,
Dab2, Tlr1, Lyz2, Pspc1, Dapk1, Taf5, Cdk1, Mme, Tfpi2, Por, Hyal3, Mgmt, Azin1, Nuf2, Sox17, Rcbtb2, Itga5, Rmdn2, Rerg, Rcsd1, Kif20b, Cask, Adamts7, Fkbp5, Ccdc85c,
Wnk1, Wdr43, Cog7, Slc6a8, Ccl26, Nup93, Dipk2a, Ccdc34, Armc6, Fosl2, Add3, Mbnl2, Apln, Irf2bp2, Arl5a, Higd1a, Pla2g12a, Mau2, Pptc7, Bmf, Ctps1, Adam10, Gbp7, Poglut3, Limk2,
Stk24, Thoc5, Zmat3, Cyria, Adra2b, Tat, Slc6a6, Axl, RT1-Ba, Capg, Slc39a6, Zfpm1, Hectd1, Zfp420, Il18, Ppp1r27, Ccl3, Spats2l, Ackr4, Syne1, Kif20a, Mapk4, Serpinh1, Egr1, Olr59,
Mmp2, Glrx3, Cxxc5, Pard3, Nrp2, Pttg1, Pola2, Arl11, Sbf1, P2ry14, Mfsd2a, Adra1b, Smarcad1, Odc1, Txnrd1, Slc35d2, Smoc1, Mak16, Ube2g2, GM44505, Pias3, Gata6, Vps13b, Cebpb, Rhob,
Ldb2, Cdc23, Zeb2, Rnf125, Gdf15, Hmmr, Rsrp1, Ift46, Spon2, Chd1l, LOC100910558, Mapk12, Alox15, Ehd3, ZNF25, Fat1, Plekha5, Adam8, Akr1b15, Dnmt3a, Klf13, Amigo3, Gucy1b1, Trmt61a, Zfr,
Npas2, Tdrkh, Gclc, Pnrc1, Klf4, Utp6, Zfp189, Plau, Gmppb, Enc1, Cdkn2c, Dstyk, Pmp22, Snx33, Ago1, Cgrrf1, Thyn1, Rbms3, Lrtm2, Esrrg, Plscr1, Kif22, Pdgfrb, ZFHX2OS, Cyp4b1,
Senp7, Man1c1, Kank1, Hykk, Tor3a, Gtse1, Cnksr3, Rnf169, Slco1a4, Pmm1, Npl, Nmral1, Coq10b, Ube2o, Stard4, Casp2, Tmem120a, Ticam1, RT1-CE5, Prss23, Tmcc3, Plxna1, Swi5, Slc10a2, Mok,
Gpcpd1, Epb41l5, Irak3, Gata4, Cdkn1a, Ppp1r14a, Cenpw, Klf12, Ggta1, Pkia, Slc35e3
